Modules of co-essential genes from genome-wide CRISPR screens of cancer cell lines (Wainberg and others, 2021)
Organism: Homo sapiens

Module 800: ATP6V1C1, CSNK1G2, DEPDC7, GFI1B, PLEKHJ1, RDH10, ST5
Module 801 (enriched for inactivation of MAPK activity): DET1, DUSP4, DUSP5, FOSL1, HIVEP1, JUN, JUNB, RFWD2, STK40, TRIB1, WASL
Module 802: CTSA, DFFA, FAXDC2, KCNK15, MAP3K12, RNF19B, SRM, ZNF765
Module 803 (enriched for tRNA processing): ADAT2, ALG1, C14orf166, C1orf109, CCDC115, CDIPT, CIAO1, DHPS, DOLK, GTF3C6, HSCB, LYRM4, MMS19, RPP21, RTCB, THG1L, TIMM10, TIMM9, TMEM199, TRMT6, TRMT61A, WDR18
Module 804 (enriched for heparin binding): ACTRT2, ADAMTS15, ADCYAP1, DHRS3, KCNJ1, PCDHB12, RSPO1
Module 805 (enriched for sphingolipid biosynthetic process): CERKL, CERS6, CFC1, DHRS9, DLX1, EDAR, FAP, FRZB, GORASP2, KLHL23, NMI, RAPGEF4, SCN1A, SCRN3, SLC35F5, SULT1C2, TEKT4, TNFAIP6
Module 806 (enriched for protein kinase activator activity): CAB39, DHX32, NR5A1, NRBP1, OXSR1, SMARCA2, TSC22D2, WNK1
Module 807 (enriched for rough endoplasmic reticulum): ATR, COPB2, DBR1, DHX36, GTF2E1, ISY1, MCM2, NAA50, PIK3R4, RPL24, RPN1, SEC61A1, SRPRB, TOPBP1, U2SURP, XAB2
Module 808 (enriched for snoRNA binding): CIRH1A, DDX54, DDX55, DHX33, DHX37, EXOSC5, IMP4, MAK16, NOP10, PAK1IP1, PELP1, POLR1B, PPAN, PWP2, RFC2, RRP1, RRP12, TMA16, TRMT112, UTP15, WBSCR22, WDR12, WDR18, WDR55
Module 809 (enriched for histone demethylase activity): CWC25, DHX40, KDM8, NCLN, NDRG3, PRKRIP1
Module 810 (enriched for regulation of cell motility): DIAPH1, FLII, LRRFIP2, MKL2, MYL6, PFN1, RHOF, ROCK1, ROCK2, SRF, TMOD3, XPO6
Module 811 (enriched for transcriptional activator activity, RNA polymerase II distal enhancer sequence-specific DNA binding): CDS2, DIP2C, MTF1, SLC30A1, SPI1, ZEB2
Module 812: ABHD10, ALDH1L1, ARHGAP31, ARL13B, B4GALT4, BOC, C3orf27, CCDC37, CCDC80, CD200R1, CD86, CD96, CDV3, CLDND1, CSTA, DIRC2, DNAJB8, DZIP3, EFCAB12, FAM162A, FSTL1, GCSAM, GP9, GPR128, GPR15, GRAMD1C, HMCES, IFT57, IMPG2, KIAA1257, LNP1, LSAMP, MAATS1, MINA, NPHP3, NXPE3, OR5AC2, OR5K1, OR5K3, OSBPL11, PARP15, PLCXD2, PROS1, RETNLB, RHO, SEMA5B, SIDT1, SLC35A5, SLC9C1, SNX4, ST3GAL6, STX19, TAGLN3, TBC1D23, TMPRSS7, TPRA1, TXNRD3NB, UPK1B, UROC1, WDR5B, ZPLD1
Module 813 (enriched for serine-type endopeptidase inhibitor activity): ARID1B, BROX, DISP1, LCK, SERPINB7, SERPINB8
Module 814 (enriched for positive regulation of canonical Wnt signaling pathway): DKK2, EYA4, IRAK1BP1, KCNK17, METTL21C, RIPPLY2, RNF146
Module 815 (enriched for potassium ion transport): ABCC8, DKK3, KCNC1, NCR3LG1, OR52B4, OTOG, TPH1, UBQLNL
Module 816 (enriched for regulation of blood pressure): CBX6, CHGA, DLX4, INPP5F, KNG1, LEP, SLC16A8, TINAGL1, ZNF841
Module 817 (enriched for developmental growth): CLCN6, DMBX1, INSIG1, MMP20, NUFIP1, TMEM91
Module 818 (enriched for ribosomal large subunit biogenesis): CCDC137, DDX21, DDX31, DNAJC21, EBNA1BP2, FTSJ3, GNL1, GNL2, GPATCH4, HSPA14, NOL12, NSUN5, PAPD5, PINX1, PWP1, RBM34, RPF1, RPF2, RRS1, SURF6, WDR89, ZNF622
Module 819 (enriched for protein N-linked glycosylation via asparagine): ALG12, ALG3, ALG5, ALG6, ALG8, ALG9, AUP1, DERL2, DMXL1, DNAJB11, DNAJC3, DOLPP1, DPM1, DPM2, DPM3, HERPUD1, IKZF3, IRF4, MANF, MEF2C, MPDU1, NFKB1, POU2AF1, PRDM1, SEC63, SEL1L, SLC33A1, SMAD7, SYVN1, TCF3, UBA5, UBE2G2, UBE2J1, UFL1, UFM1, XBP1
Module 820 (enriched for response to tumor necrosis factor): CHRM1, DNAAF1, HRASLS2, KLK1, MAP4K3
Module 821 (enriched for dynein light chain binding): DNAH14, PHLDA3, PNMA1, PPP1R3G, SELO, TMEM135
Module 822 (enriched for tRNA methylation): AASDHPPT, ADAT2, DNAJA3, DNLZ, FDXR, FXN, GTF3C6, HSCB, LONP1, LYRM4, PGS1, PTPMT1, RTCB, TAMM41, TIMM10, TRMT6, TRMT61A
Module 823 (enriched for structural constituent of eye lens): ABHD17B, DNAJC18, HSPB6, IQCJ, OR51B2
Module 824 (enriched for tRNA methylation): ADAT2, ADAT3, C1orf109, CDIPT, DNAJC24, DNLZ, DOHH, DOLK, DPH1, DPH2, DPH5, DPH6, DPH7, FDXR, MRE11A, N6AMT1, PGS1, RTCB, TPI1, TPT1, TRMT6, TRMT61A, TTC4
Module 825 (enriched for protein targeting to mitochondrion): AFG3L2, ATP5I, ATP5O, CLPB, CRLS1, DNAJC11, DNM1L, FAM136A, GHITM, HAX1, HTRA2, IMMT, MFN2, MTCH2, MTX2, OCIAD1, PARL, ROMO1, STOML2, TIMM13, TIMM17A, TIMM23, TMEM126A, YME1L1
Module 826 (enriched for histone deacetylase complex): DNTTIP1, ELMSAN1, GPS2, MAPK14, MED23, PAPOLA, TNRC18
Module 827 (enriched for response to zinc ion): ABHD1, AGBL5, ALK, C2orf16, C2orf43, C2orf70, CAPN13, CCDC121, CCDC88A, DHX57, DNAJC5G, DPYSL5, DTNB, EMILIN1, FAM179A, FNDC4, GALM, GAREML, GCKR, HS1BP3, IFT172, KHK, KRTCAP3, LBH, MSH2, NLRC4, PLB1, RBKS, SLC30A3, SPDYA, THUMPD2, TRIM54, ZNF512
Module 828: ATP6V1C1, DPY19L2, OTP, PSME2, RPL7L1, RRAS, UMOD
Module 829 (enriched for transcription by RNA polymerase III): CRCP, DRAXIN, F2R, POLR3K, POP5, PSMG3, SPATA5L1, TMED9
Module 830 (enriched for desmosome): DRC1, DSP, SEBOX, TRIM5, ZFAND6, ZNF549
Module 831: DRD5, MSX1, MT1M, MTO1, NCOR2, RELL1, SFXN4
Module 832 (enriched for regulation of protein kinase activity): DST, EDEM2, NLRP3, TRPT1, VCPIP1
Module 833 (enriched for protein refolding): AGAP9, CYP2C9, DNAJA4, DTWD1, ZNF737
Module 834: ANKRD45, DTX4, MS4A12, OR4P4, OR8H3
Module 835 (enriched for inactivation of MAPK activity): ANGEL2, ATP2B4, BROX, CDK18, DUSP10, EIF2D, FAIM3, FAM71A, FBXO28, KCNH1, LAMB3, LAX1, MARC1, OBSCN, RPS6KC1, TATDN3, TLR5, TMEM206, TTC13, YOD1
Module 836 (enriched for amino acid transport): ALDH18A1, ASNS, ATF4, EIF2AK4, GCN1L1, GLS, GOT1, GOT2, NARS2, SLC3A2, SLC7A1, SLC7A11, SLC7A5, TRPM7
Module 837 (enriched for inorganic anion transport): BSCL2, CHRM1, FADS1, FADS2, GNG3, HRASLS5, LRRC10B, METTL12, MS4A15, MS4A4A, MS4A6A, MS4A8, MYRF, PGA3, PLA2G16, PPP1R32, SCGB1D1, SCGB2A1, SLC22A25, SLC22A6, SLC22A8, SLC22A9, SNX15, TMEM109, TMEM179B, ZBTB3
Module 838 (enriched for inactivation of MAPK activity): DUSP2, MYC, NCAPH, OR5B3
Module 839 (enriched for neurotrophin TRK receptor signaling pathway): DUSP6, GRB2, KRAS, LZTR1, MAPK1, NF1, NRAS, PTPN11, RAF1, RCE1, SHOC2, SOS1
